# CPC003 PC3 6H-gp 1a-10.0

Organism: Homo sapiens
Source: Enrichr library LINCS L1000 Chem Pert
Set type: genes differentially expressed after treatment with a drug or compound
Resource: https://clue.io/

Up-regulated or higher (26):
- ABHD2 (abhydrolase domain containing 2, acylglycerol lipase)
- AGO2 (argonaute RISC catalytic component 2)
- AHNAK (AHNAK nucleoprotein)
- AQP1 (aquaporin 1 (Colton blood group))
- ATF1 (activating transcription factor 1)
- AURKA (aurora kinase A)
- BCL10 (BCL10 immune signaling adaptor)
- C5 (complement C5)
- COCH (cochlin)
- ELAVL4 (ELAV like RNA binding protein 4)
- EMC7 (ER membrane protein complex subunit 7)
- HEMK1 (HemK methyltransferase 1, mitochondrial release factors N(5)-glutamine)
- HNRNPH3 (heterogeneous nuclear ribonucleoprotein H3)
- ITM2B (integral membrane protein 2B)
- KCNH6 (potassium voltage-gated channel subfamily H member 6)
- MNAT1 (MNAT1 component of CDK activating kinase)
- NOS3 (nitric oxide synthase 3)
- PHKB (phosphorylase kinase regulatory subunit beta)
- PTMA (prothymosin alpha)
- SMNDC1 (survival motor neuron domain containing 1)
- ZSCAN5A (zinc finger and SCAN domain containing 5A)
- ZSWIM1 (zinc finger SWIM-type containing 1)
- ZWILCH (zwilch kinetochore protein)
- ZWINT (ZW10 interacting kinetochore protein)
- ZXDB (zinc finger X-linked duplicated B)
- ZXDC (ZXD family zinc finger C)

Down-regulated or lower (9):
- BAD (BCL2 associated agonist of cell death)
- EIF5A (eukaryotic translation initiation factor 5A)
- FTSJ1 (FtsJ RNA 2'-O-methyltransferase 1)
- HOXA10 (homeobox A10)
- KDELR2 (KDEL endoplasmic reticulum protein retention receptor 2)
- LSM14A (LSM14A mRNA processing body assembly factor)
- MPP3 (MAGUK p55 scaffold protein 3)
- PPWD1 (peptidylprolyl isomerase domain and WD repeat containing 1)
- SOS2 (SOS Ras/Rho guanine nucleotide exchange factor 2)
